Organism: Homo sapiens
Source: Enrichr library LINCS L1000 Chem Pert
Set type: genes differentially expressed after treatment with a drug or compound
Resource: https://clue.io/

Up-regulated or higher (51):
KLF9, TCF4, SLC15A2, LEPR, CHST2, PIP, GREM1, TMEM100, ADD3, HNRNPD, GLIPR1, NTRK2, SNAI2, SLAMF7, LTF, HLA-DOB, CCL8, RHOBTB3, CSRP1, KRT19, GAL, APOBEC3B, IL6, CDH3, TF,
CD200, PRKCB, PTP4A2, IL2RG, PRKAR2B, CD36, WNT5A, FMO3, IKBKE, G0S2, CFB, PDE4B, DCUN1D4, HP, IKZF1, C6orf62, SERPINB9, MMP12, LCN2, DENND5A, TNC, CP, EIF5A, FASTKD5, ESR1,
CCL20

Down-regulated or lower (26):
PLEKHJ1, VDAC1, RAB38, FRMD4B, MAP7, HSPD1, PSPH, GPI, HES1, CADM1, EPHA3, SULT1C2, KCTD12, OXA1L, ODC1, IL13RA2, SOX9, CLPX, PMM2, LGALS3, ST6GALNAC2, DMAC2L, KLK5, CNDP2, IVNS1ABP,
GLS

Set: LJP009 A375 24H-BX-795-1.11
